GSE165682_2_v_5_ptbp1_mouse
Mus musculus (genes given as human orthologs), Harmonizome dataset RummaGEO Gene Perturbation Signatures

premege wt rep 1 premeges (lin sca c kit+ cd41 fcgrii/iii cd150+ cd105 ) strain c57bl/6 ptbp1 fl/fl bone marrow vs hsc ko rep (lin sca 1+ c kit+ cd150+ cd48 ) strain c57bl/6 ptbp1 bone marrow (RummaGEO, )

Study: GSE165682
Link: https://rummageo.com/term-search?q=GSE165682
Set type: gene perturbation
Association: gene-gene perturbation associations by differential expression of genes across RNA-seq samples from NCBI GEO
Measurement: gene expression by RNA-seq

Increased expression (698):
ABCA5 ABCB1 ABI3 ACOX2 ACSS3 ACTR3B ACVR1 ADAM22 ADAMTS5 ADAMTS9 ADAMTSL2 ADAMTSL4 ADCYAP1R1 ADGRG2 ADGRL3 ADGRL4 ADGRV1 ADORA1 ADORA3 AFAP1L2 AGPAT3 AGXT2 AHI1 ALCAM ALDH8A1
AMOTL1 ANKEF1 ANKLE1 ANKRD23 ANKRD33B APBB2 APOBEC3H APOC4 APP APPL2 ARGLU1 ARHGAP23 ARHGAP28 ARHGAP29 ARHGAP31 ARHGAP32 ARHGAP4 ARHGEF15 ARHGEF40 ARHGEF5 ARHGEF6 ARMC2 ASCL4 ASTN2 ATP2B4
AZGP1 B3GALT1 B3GNT5 B4GALT2 B4GALT4 B4GALT6 BAALC BASP1 BCAR3 BCL3 BDH2 BGN BMAL2 BMERB1 BMPR1A BOC BRDT C10orf90 C14orf39 C1orf216 C1RL C9orf152 CACNG2 CADM2 CADPS2
CAMK1 CAMK2D CARD10 CARMIL3 CATSPERB CAV2 CBS CCBE1 CCDC112 CCDC141 CCL19 CCM2L CCNL1 CCSER1 CD3D CDC42BPB CDCP1 CDH12 CDH3 CDK14 CDK15 CDK18 CEACAM18 CERS4 CERS6
CFAP20DC CFAP45 CFAP54 CHIC1 CHKA CHPT1 CHRNA2 CHRNB1 CHST10 CHST2 CLCN2 CLCN3 CLDN15 CLEC14A CLEC1A CLIP3 CLMN CLU COL16A1 COL25A1 COL26A1 COL4A2 COLEC12 CORO2A CORO2B
CPA6 CPNE8 CRISPLD1 CRYBA2 CRYBG2 CSF3R CSGALNACT1 CTNNAL1 CTSF CTXND1 CYP19A1 CYP2R1 CYP7B1 CYSLTR2 DCBLD2 DENND1C DENND2D DENND5B DENND6B DGKG DGKH DIAPH2 DISP2 DLX6 DNAH17
DNAI7 DNAL1 DOCK1 DOCK6 DOK5 DOK6 DPP6 DPY19L2 DPYSL3 DRP2 DSC2 DSG2 DST DUSP23 EFCC1 EGFR EIF4E1B ELAVL4 EMCN EML5 ENO2 EPAS1 EPB41L4B EPB42 EPHA5
EPPK1 EPS8L2 ERG ERLN ESAM EVA1C EVC EVC2 EVI5 EYA4 FAAH FAM110C FAM114A1 FAM124A FAM167A FAM171B FAM181B FAM227A FAM237A FAXC FCHO2 FCHSD2 FGD2 FGD4 FGD5
FGF9 FGL1 FHL1 FKBP1A FMNL2 FN1 FOXF2 FRK FSTL1 FUT2 FXYD5 FZD3 FZD8 GABBR1 GABRA2 GABRB1 GABRQ GALC GAS2L3 GATA3 GCA GCFC2 GDA GDI1 GIMAP8
GIPC2 GJC3 GLIS3 GLRB GMNC GNAT1 GPAT2 GPR149 GPR171 GPR63 GPRASP2 GRIK3 GRIK5 GRIN2A GRIN2B GRIN2D GRIP2 GRM1 GSAP GSDME GTPBP2 GUCY1A1 GXYLT2 HACD4 HCN1
HDAC9 HDGFL1 HDGFL3 HDX HECTD2 HIP1 HIVEP2 HIVEP3 HLF HOXA5 HOXA6 HOXB3 HOXB6 HSPBAP1 HUNK ICA1 ICAM1 IFT80 IGSF11 IKBKB IKZF4 IL12RB1 IL17RE IL21R IL23R
IL2RA IL6R IL6ST INAVA INHBE INPP4B INSRR INSYN2A IRAK1BP1 ITSN1 JAK3 JAM2 KAZN KCND1 KCNH7 KCNIP4 KCNQ3 KDF1 KHDRBS2 KIAA1217 KIAA1549 KIAA1549L KIF21A KIF9 KIRREL3
KLF12 KLHL3 KLHL31 KLHL33 KRT26 KRT7 L3MBTL4 LACTB2 LAMC2 LARGE1 LAX1 LBP LDHB LDHD LENG8 LETM2 LGI1 LHCGR LHFPL4 LIMA1 LIN28B LOC124904660 LONRF2 LPP LRATD2
LRCH2 LRFN5 LRRC9 LRRN1 LRRN4 LRTM1 LTBP3 LY75 LYST MAF MAGI2 MAML2 MANSC1 MAP1B MAP2 MAP3K14 MAP3K8 MAP4K2 MAP9 MASP1 MBOAT2 MCC MCOLN2 MCTS2 MDM4
ME3 MECOM MEGF11 MEIS1 MGAT4C MICAL2 MKRN2OS MLLT3 MME MMP16 MMRN1 MORN3 MPDZ MPG MPL MPP2 MPP7 MPZL2 MRO MRPL33 MSH4 MSH5 MSI1 MSI2 MTCL1
MTUS1 MTX3 MYBPH MYCT1 MYH8 MYL10 MYLK MYO5C MYOF MYOM1 MYORG N4BP2L1 NABP1 NAV2 NAV3 NBEA NBEAL2 NCAM1 NCAM2 NCAN NCEH1 NCKAP5 NEB NEMP2 NEXN
NFASC NFATC2 NFATC4 NFE2L3 NIM1K NIPAL2 NKAIN3 NOS1AP NOVA1 NOVA2 NOX4 NPAS2 NPDC1 NPR2 NPTX1 NRBP2 NRG4 NRK NRXN2 NSUN7 NTRK3 NUDT14 NUMBL OCLN OCSTAMP
OGT OPHN1 OR4P4 OR6A2 OR6J1 OSGIN1 OSMR OTOA OXR1 OXTR P2RY13 P2RY14 P3H3 PABPC4L PADI4 PAQR7 PARP6 PARP8 PATJ PAX8 PCP4L1 PCSK2 PDE1C PGLYRP1 PGR
PHACTR1 PHKG1 PHLDB2 PHTF2 PI15 PIGN PIK3C2A PIM1 PKD2 PKIA PKP2 PLCB1 PLCL1 PLD2 PLD5 PLEKHG1 PLGRKT PLIN1 PLIN4 PLSCR2 PLXDC2 PNISR PNMA8C POU2F2 PPP1R16B
PPP1R9A PRDM5 PREX2 PRICKLE2 PRKAA2 PRKCB PRKD1 PRKG1 PRLR PROKR2 PROM1 PRPF39 PRR15 PRR5 PRRG3 PRSS48 PRSS55 PRUNE2 PSMB11 PTBP2 PTGS1 PTN PTS PXDN RAB23
RAB6B RAB9B RAPGEF5 RARG RASEF RASSF2 RAVER2 RBFOX2 RBP1 RBPMS REEP2 RGL2 RGMB RGS20 RGS3 RGS5 RGS7BP RHBDF1 RHOQ RIMBP2 RIMKLB RIMS1 RINT1 RIPPLY3 RNF222
RNF24 ROBO4 RORC RPGRIP1 RPS6KA6 RSPH14 RTBDN RUBCNL RXFP3 RYK S100A4 SAG SAMD12 SAMD5 SBF2 SCAI SCARF1 SCN2A SCRN1 SDC4 SELP SEMA5A SEMA6D SEMA7A SERTM1
SESTD1 SEZ6 SFRP1 SGCE SGSM1 SH3BP5 SHANK1 SHFL SHISA5 SHISA6 SHROOM3 SIRPA SIRT5 SLAMF7 SLC16A11 SLC16A12 SLC16A2 SLC16A5 SLC16A9 SLC17A8 SLC22A15 SLC24A5 SLC25A27 SLC25A40 SLC26A11
SLC26A3 SLC30A4 SLC37A1 SLC6A17 SLCO2A1 SLITRK4 SMARCA2 SMCO1 SMIM14 SNCAIP SOAT1 SOCS2 SOCS3 SORBS1 SORBS2 SORBS3 SPACA6 SPATA19 SPATA46 SPATA7 SPECC1 SPINK14 SPO11 SRSF5 ST14
ST3GAL6 STARD13 STARD8 STAT4 STK39 STOML3 STX1B STXBP4 STXBP6 SYBU SYNE1 SYNE2 SYT11 SYT7 TANC2 TBC1D32 TBC1D9 TBKBP1 TBXA2R TBXAS1 TC2N TCF7L2 TENM1 TFEC TGFBI
TGM2 TH TIA1 TIE1 TIMP3 TLL1 TLR4 TMCC1 TMEM117 TMEM151B TMEM243 TMEM245 TMEM271 TMEM47 TMEM72 TMEM86B TNFRSF13C TNIP3 TPM4 TRAF3IP3 TRAF5 TRIB1 TRIL TRIM2 TRIM39
TRIM46 TRIM6 TRIQK TRPC1 TRPC6 TRPC7 TRPM6 TTBK2 TTC14 TTC39A TTLL7 TTPA TULP3 TXLNB UBA7 UGGT2 UGT8 UNC45B USP40 USP53 VAMP2 VDR VEGFC VEPH1 VEZT
VLDLR VSIG10 VWF WASF3 WDR97 XCR1 XPNPEP2 YES1 ZBTB8B ZCCHC7 ZDBF2 ZDHHC22 ZDHHC23 ZFP57 ZFYVE9 ZMYM6 ZNF287 ZNF354A ZNF467 ZNF532 ZNF608 ZNF827 ZUP1

Decreased expression (21):
RPS15A IL6 RPS27A GPC4 BTNL9 RPL32 RPS24 ACOD1 RPL30 RPL36A RPS20 RPL23A RPLP2 RPS18 GALNT6 ADD2 RPS17 CDC42EP3 RPL29 TRPT1 RPL27A
